Gene list: OR10S1
Species: Homo sapiens
Database: Harmonizome dataset LINCS L1000 CMAP CRISPR Knockout Consensus Signatures
Description: olfactory receptor family 10 subfamily S member 1 (NCBI Entrez Gene Database, 219873)
Link: https://ncbi.nlm.nih.gov/gene/219873
Set type: gene perturbation
Association: gene-gene associations by differential expression of gene A following perturbation of gene B
Measurement: gene expression by L1000 assay

Increased expression (250):
AKR1C3, IFI44L, TSPAN13, TENT5A, CEACAM6, AMIGO2, AGR2, AKR1C2, HBB, GPX2, TCIM, S100P, CADM1, ADIRF, UPK1B, MGLL, AKR1C1, IFIT1, FABP4, ATP9A, TGM2, PBX1, CFH, TGFBI, CLEC2B,
MX1, NFATC3, MATN2, ISG15, ACKR3, MAF, IRS1, PTCH1, TGFBR3, MX2, APOD, IFI27, RNASE1, LIMCH1, ITM2A, TNS3, BMI1, PFDN4, CHRDL1, TSPAN8, IFI6, SIK1, FOXF1, TCN1, TBX3,
AKR1B10, GPX3, QKI, BCHE, CFD, MFAP4, DNAJC12, MT1M, CD163, JCHAIN, HOMER1, PDLIM5, CLIC5, CYP4B1, TNNC1, THBD, DES, TFF3, ID1, SLC30A1, NFKBIE, KRT23, NEDD9, SEMA3C, DOCK9,
SLC38A1, IFI44, NNMT, NOTCH2NLA, LCP1, TPBG, SLC39A6, HSPB8, FXYD3, ALDH3A1, NXN, OLFM1, MECOM, EPHB2, LAMA5, DST, LAMP5, PPP3CA, SETBP1, DHRS2, COL4A5, OAS1, AHR, CELSR1, POLDIP2,
TNNT1, DNAJA3, PDZRN3, EMP2, ABCG1, ENPP1, SMAD6, MSRB2, LEPR, KLHL41, RTN2, LAPTM4B, LPCAT1, RHOBTB3, ST6GALNAC2, TNNI2, PRRC2C, CCDC92, SLPI, OAS3, CYP26B1, KIF5B, UBR4, MMP10, MAST4,
FBLN1, PCSK6, PRR4, GALNT1, CXCL14, FYCO1, SERPINB8, MYOT, CST6, SLC19A2, ASXL2, C1QB, ADH1B, MB, GOLGA8A, KCNK3, ATP2A2, LRPPRC, SRGN, LMO2, ARHGEF12, SMARCA2, ANKRD27, SLCO4A1, LUM,
AQP3, DDR2, SLC22A3, DPP8, SLC2A10, CDH11, CCL4, LBH, NR2F2, PHACTR2, IL1R1, TXNDC9, PIP4K2A, PURA, CREB3L2, FLRT2, TESC, HPGD, GSTM3, TMPRSS4, CEACAM1, PTPN13, CHN1, MET, EHBP1,
DKFZP586I1420, LYZ, PLA2G2A, MANSC1, SLC26A2, TLCD3A, FUT8, RSAD2, NDNF, KYNU, PPARG, PLCB4, SLC75A1, ZC3HAV1, BLTP1, TPCN1, PDGFD, SYNM, ADCY9, TNNI1, ABCC10, SLC12A2, WNT5A, COLEC12, CD40,
S100A2, PLN, MPZL2, STATH, BLTP2, XAF1, AMMECR1, USP7, RAB21, MORC4, COMMD3, SST, KMT5B, S100A4, SOWAHC, GAREM1, MUC5B, KAZN, SCUBE2, RGS13, CYP24A1, BMPR1A, SH3BGRL, SMARCA1, OASL,
CLDN1, ADNP, KLF5, INSM1, MYBPC1, ATMIN, PPA2, TYROBP, DMBT1, DDX60, GCNT3, GALC, SGCB, ATP1A2, ZMYM2, CTSC, PFN2, DCLRE1C, TFF1, IGFBP4, DEFA5, TWIST1, LYPD1, FOXF2, ABCA5

Decreased expression (248):
LTF DNTT TUBB2A NUSAP1 CD9 SIRT3 DIPK1A ADD3 CA2 F12 POSTN PRR7 SYNE3 MME RCBTB2 RHOB TCTA ANPEP PSAP IGFBP2 TAGLN2 KLF2 MAL ADI1 CIAO3
S100A10 OAT GALNT6 SMCO4 CD81 CDKN1B CLDN8 SLC2A3 CD52 GABRP BBOX1 BSG ATF3 H2AX S100A7 CD200 PXDN XPO7 CMAHP KRT18 VCAN SERHL2 RGS4 IFITM3 MZB1
SH3TC1 SDC4 CX3CR1 ARRB2 KRT5 ETFB ADM HLA-B DLST INHBA H1-0 RFC2 TLK2 FXYD2 TYMS LMNB1 ATOX1 SLC5A6 IER2 R3HDM4 CLDN7 SLC25A6 TCF7L2 TMED9 CDCA4
PELI1 GANAB TADA2A THEMIS2 PBX3 ACTB AZIN1 PAK1 PUF60 CSTA CD1E CD27 KCNJ16 SCN3A PLAUR THBS2 PRKAR2B HMGB2 LGALS2 GUCY1A1 CCNA2 IKBKE TUBB4B YBX3 PLIN3
RETREG1 TMEM176A CCDC81 PGGHG ZNF43 KRT15 CYB561 HLA-F HOXB2 EMP3 H2AC25 FPGS YWHAH SELL CD84 PDE4B CD59 PLAAT4 MICB RHOC IL27RA RCAN1 JUND TMEM131L AEBP1
EIF2S3 KCTD12 CTBP2 KLF6 CD1B SLC47A1 PSMC3 CD3E NRIP3 CAPG TMEM176B H1-10 CLMN PHLDA2 CLEC11A CDH1 NLRP2 IGLL1 ADGRG1 CHMP1B TUBB2B PHOX2B GNA13 GCH1 PDP1
RNF167 BSPRY NCKAP1L OGDHL CRYBG1 OAZ2 YIPF5 ADAMTS5 RAD23B DPYS PADI2 PEA15 RNH1 GRB7 BLNK IRF6 AKIRIN1 KRT14 PSMD13 LAIR1 TP53 CDKN1A BATF3 NDFIP1 RAB13
CCNB1IP1 FKBP1A QRSL1 MYB MCM4 ANKS1B AP2M1 ZYX FABP7 MCL1 CHST15 BAMBI SERPINB2 SAT1 ANXA6 RBM3 LIG4 AP2S1 PMM2 HNRNPA0 RIC8A DHFR RIN2 E2F2 PTPRE
ALDH8A1 DAZAP2 COPE AKR7A3 SV2A TCL1B CLU CX3CL1 DRC9 PRMT1 SINHCAF SPARC LOXL1 NINJ1 TNFRSF10B MPP1 EMX2 GLYAT CCN2 SC5D NKX3-1 IL17RB RALA MAX GPSM3
PTBP3 ACTN1 CYP27B1 JADE3 MT1G FLI1 ACOT7 ANXA2 RRM1 PLEKHJ1 ZBTB18 FOS AK5 RSL1D1 CEMIP UBE2S CD99 MMP12 IL2RG TNFAIP3 SORBS2 ITGA5 DNAJC7
